Gene set: BRD-K64642496_-666_HEPG2_6.0_h_40.0_um
Species: Homo sapiens
Database: Harmonizome dataset LINCS L1000 CMAP Signatures of Differentially Expressed Genes for Small Molecules
Set type: small molecule perturbation
Association: gene-small molecule associations by differential expression of gene following small molecule perturbation
Measurement: gene expression by L1000 assay

Increased expression (82):
RAI14 SLC6A8 TRIB3 OLFM4 CXCL10 KLF4 MTSS1 CEACAM7 NQO2 NIBAN1 H1-2 VTCN1 NMU HLA-DQA1 PHLDA1 CA1 SUPV3L1 PHLDA2 PAFAH1B1 1060P11.3 ORC1 CD9 LCN2 MMP2 ITGA5
ATF3 HLA-DQB1 HAPLN1 CLDN3 CAMK2N1 CA2 ZFP36 CD200 PIM1 ICAM1 FOSL1 SLC3A1 IGF2BP3 TNFRSF21 HK2 S100A8 PKP2 CLCA4 TRIM2 ASNS PDZRN3 SLC2A3 F2RL1 ANPEP MAP7
SGK1 DDIT4 RAPGEF5 RAD23B GSE1 NRCAM KRT18 GNA15 MYO1D LYZ TBC1D9 SERINC5 DUOX2 TMSB15A FOSL2 TMEM158 MAFF SCN3A CRISP3 SERPINE1 HMOX1 RTN1 NCAPD2 AXIN1 MAN1A1
ADM SOD2 CD55 BEX4 HBB FTH1 ARNT2

Decreased expression (74):
- ADRB2 (adrenoceptor beta 2)
- AHNAK2 (AHNAK nucleoprotein 2)
- AQP4 (aquaporin 4)
- ATP6V0E1 (ATPase H+ transporting V0 subunit e1)
- BASP1 (brain abundant membrane attached signal protein 1)
- C1S (complement C1s)
- C4BPA (complement component 4 binding protein alpha)
- C6orf62 (chromosome 6 open reading frame 62)
- CAST (calpastatin)
- CD59 (CD59 molecule (CD59 blood group))
- CLTC (clathrin heavy chain)
- CXCL14 (C-X-C motif chemokine ligand 14)
- DKK1 (dickkopf Wnt signaling pathway inhibitor 1)
- EDNRB (endothelin receptor type B)
- EFNB2 (ephrin B2)
- EIF5A (eukaryotic translation initiation factor 5A)
- FABP5 (fatty acid binding protein 5)
- FLRT3 (fibronectin leucine rich transmembrane protein 3)
- FOLR1 (folate receptor alpha)
- FSTL1 (follistatin like 1)
- GJA1 (gap junction protein alpha 1)
- GPX3 (glutathione peroxidase 3)
- HMGCS1 (3-hydroxy-3-methylglutaryl-CoA synthase 1)
- HMGN3 (high mobility group nucleosomal binding domain 3)
- HOPX (HOP homeobox)
- HP (haptoglobin)
- HSPA8 (heat shock protein family A (Hsp70) member 8)
- IDI1 (isopentenyl-diphosphate delta isomerase 1)
- IFI6 (interferon alpha inducible protein 6)
- IFIT1 (interferon induced protein with tetratricopeptide repeats 1)
- LAPTM4B (lysosomal protein transmembrane 4 beta)
- LPL (lipoprotein lipase)
- MAFB (MAF bZIP transcription factor B)
- MARCKS (myristoylated alanine rich protein kinase C substrate)
- MARCKSL1 (MARCKS like 1)
- MMD (monocyte to macrophage differentiation associated)
- MSMO1 (methylsterol monooxygenase 1)
- MXRA7 (matrix remodeling associated 7)
- NUP62 (nucleoporin 62)
- PAM (peptidylglycine alpha-amidating monooxygenase)
- PCDH9 (protocadherin 9)
- PGAM1 (phosphoglycerate mutase 1)
- PGC (progastricsin)
- PLS3 (plastin 3)
- QDPR (quinoid dihydropteridine reductase)
- RAMP1 (receptor activity modifying protein 1)
- RPL27A (ribosomal protein L27a)
- RPL37A (ribosomal protein L37a)
- RPL38 (ribosomal protein L38)
- RPS11 (ribosomal protein S11)
- RPS27L (ribosomal protein S27 like)
- S100A10 (S100 calcium binding protein A10)
- SAMD4A (sterile alpha motif domain containing 4A)
- SERPINF1 (serpin family F member 1)
- SFN (stratifin)
- SFTPA2 (surfactant protein A2)
- SFTPB (surfactant protein B)
- SFTPC (surfactant protein C)
- SFTPD (surfactant protein D)
- SLCO2B1 (solute carrier organic anion transporter family member 2B1)
- SLPI (secretory leukocyte peptidase inhibitor)
- SNX11 (sorting nexin 11)
- SORBS3 (sorbin and SH3 domain containing 3)
- TCN1 (transcobalamin 1)
- TFPI (tissue factor pathway inhibitor)
- TGFBR2 (transforming growth factor beta receptor 2)
- THBS4 (thrombospondin 4)
- TIMP4 (TIMP metallopeptidase inhibitor 4)
- TM4SF1 (transmembrane 4 L six family member 1)
- TSPAN3 (tetraspanin 3)
- TUBB (tubulin beta class I)
- TUBB6 (tubulin beta 6 class V)
- TXNDC9 (thioredoxin domain containing 9)
- YWHAE (tyrosine 3-monooxygenase/tryptophan 5-monooxygenase activation protein epsilon)
